linc1400 experiment 95
Mus musculus, LncRNA2Target, expression changes after lncRNA knockdown or overexpression

Genes that go up (168):
1700010B13Rik, 1700084J12Rik, 2310043M15Rik, 6230424C14Rik, 6720470G18Rik, 9530036O11Rik, Abcb1b, Abcb4, Ablim2, Akap5, Alyreffm10, Ankrd44, Ap1b1, Arid5a, Ark2n, Armh3, Atg5, Atp11a, Barhl2, BC061212, Bmal1, Bmi1, Bpifa5, C2cd4b, Ca6,
Cadm4, Cbx8, Ccn4, Ccnc, Cdhr4, Cebpa, Cep19, Ces2e, Ch25h, Chst5, Clcnkb, Clstn3, Cnnm2, Cpn1, Creb3l3, Crybb3, Csrnp2, Cyp4a14, Cyria, Dazl, Dbil5, Depdc7, Dio2, Dipk1a, Dnajb3,
Dnajc12, Edn1, Elf1, Emc7, Entpd7, Erf, Fam229b, Fbxo25, Fcgbp, Fech, Fgf21, Foxf2, Foxg1, Fxyd4, Gale, Gm8579, Hbegf, Hexim1, Hoxa1, Hoxb3, Hoxc9, Ift88, Il11ra1, Inhca, Inmt,
Kansl1l, Krt28, Krtap4-13, Lbx2, Lgals4, Lgals6, Lix1, Lrrc28, Ltb4r1, Mlana, Morn5, Mrc1, Mreg, Mrps7, Msantd5f1, Msln, Mslnl, Muc5ac, Myh8, Natd1, Nckap1l, Ngf, Nim1k, Nkx2-5, Nkx2-9,
Nrn1l, Nsa2, Ntn1, Ocstamp, Orai2, Pafah2, Pax1, Pcx, Pfkfb4, Pgcka1, Pigm, Pon2, Ppp1r3d, Pramel39-ps, Ptprz1, Qng1, Rab30, Rbm12b1, Reg2, Rflnb, Rhbdd2, Robo4, Rtl5, S100b, Sdr42e1,
Selenon, Sema4b, Sgcg, Sgms2, Skap1, Skap2, Slc16a11, Slc7a4, Smyd4, Spart, Spats1, Sphk1, Spic, Srr, St8sia5, Tbc1d20, Tbx1, Tbx21, Tcam1, Tcstv1a, Tcstv2c, Tex19.1, Tex19.2, Tgoln2, Thap6,
Themis2, Tlr4, Tmem217, Tsku, Tspan31, Tuba3a, Ubl3, Upb1, Usp17la, Vegfc, Vmn1r201, Vmp1, Xlr4b, Zfp286, Zfp423, Zfp715, Zscan4c, Zswim6

Genes that go down (145):
- Frem2 (Fras1 related extracellular matrix protein 2)
- Ccdc85a (coiled-coil domain containing 85A)
- Snx27 (sorting nexin family member 27)
- Helb (helicase (DNA) B)
- Fgd1 (FYVE, RhoGEF and PH domain containing 1)
- Plk1 (polo like kinase 1)
- Eif3j1 (eukaryotic translation initiation factor 3, subunit J1)
- Ubr7 (ubiquitin protein ligase E3 component n-recognin 7 (putative))
- Tmem47 (transmembrane protein 47)
- Slc29a2 (solute carrier family 29 (nucleoside transporters), member 2)
- Wwp1 (WW domain containing E3 ubiquitin protein ligase 1)
- Rapgef5 (Rap guanine nucleotide exchange factor (GEF) 5)
- Kmt5a (lysine methyltransferase 5A)
- Cd59a (CD59a antigen)
- Oip5 (Opa interacting protein 5)
- Dnajc28 (DnaJ heat shock protein family (Hsp40) member C28)
- Abi2 (abl interactor 2)
- Larp1 (La ribonucleoprotein 1, translational regulator)
- Plekha5 (pleckstrin homology domain containing A5)
- Pla1a (phospholipase A1 member A)
- Rcbtb2 (regulator of chromosome condensation (RCC1) and BTB (POZ) domain containing protein 2)
- Lpar2 (lysophosphatidic acid receptor 2)
- Gpd2 (glycerol phosphate dehydrogenase 2, mitochondrial)
- Plxnb1 (plexin B1)
- Kcnk1 (potassium channel, subfamily K, member 1)
- Tnfrsf10b (tumor necrosis factor receptor superfamily, member 10b)
- Slc43a1 (solute carrier family 43, member 1)
- Iqgap1 (IQ motif containing GTPase activating protein 1)
- Krtcap3 (keratinocyte associated protein 3)
- Phlda2 (pleckstrin homology like domain, family A, member 2)
- Med12 (mediator complex subunit 12)
- Piezo2 (piezo-type mechanosensitive ion channel component 2)
- Mideas (mitotic deacetylase associated SANT domain protein)
- Imp3 (IMP3, U3 small nucleolar ribonucleoprotein)
- Npc1 (NPC intracellular cholesterol transporter 1)
- Dtd1 (D-tyrosyl-tRNA deacylase 1)
- Nnat (neuronatin)
- Ubap2 (ubiquitin-associated protein 2)
- Nsd2 (nuclear receptor binding SET domain protein 2)
- Naprt (nicotinate phosphoribosyltransferase)
- Nt5c3 (5'-nucleotidase, cytosolic III)
- Brd4 (bromodomain containing 4)
- Mki67 (antigen identified by monoclonal antibody Ki 67)
- Paxip1 (PAX interacting (with transcription-activation domain) protein 1)
- 5430405H02Rik (RIKEN cDNA 5430405H02 gene)
- Mirg (miRNA containing gene)
- Chn1 (chimerin 1)
- Proser1 (proline and serine rich 1)
- Tmem145 (transmembrane protein 145)
- Tbl1x (transducin beta like 1 X-linked)
- Isoc1 (isochorismatase domain containing 1)
- Nrsn1 (neurensin 1)
- Bdp1 (B double prime 1, subunit of RNA polymerase III transcription initiation factor IIIB)
- Fundc1 (FUN14 domain containing 1)
- Parp6 (poly (ADP-ribose) polymerase family, member 6)
- Psme2 (proteasome (prosome, macropain) activator subunit 2 (PA28 beta))
- Atp10d (ATPase, class V, type 10D)
- Wwc1 (WW, C2 and coiled-coil domain containing 1)
- 2010004M13Rik (RIKEN cDNA 2010004M13 gene)
- Relt (RELT tumor necrosis factor receptor)
- Casp3 (caspase 3)
- Zmynd8 (zinc finger, MYND-type containing 8)
- Rap1gds1 (RAP1, GTP-GDP dissociation stimulator 1)
- Nfatc4 (nuclear factor of activated T cells, cytoplasmic, calcineurin dependent 4)
- Myb (Myb proto-oncogene, transcription factor)
- Mif (macrophage migration inhibitory factor (glycosylation-inhibiting factor))
- Homer2 (homer scaffolding protein 2)
- Simc1 (SUMO-interacting motifs containing 1)
- Cfap418 (cilia and flagella associated protein 418)
- Jakmip1 (janus kinase and microtubule interacting protein 1)
- Armcx3 (armadillo repeat containing, X-linked 3)
- Nup210 (nucleoporin 210)
- Tead2 (TEA domain family member 2)
- Cep43 (centrosomal protein 43)
- Snx10 (sorting nexin 10)
- Samhd1 (SAM domain and HD domain, 1)
- Adamts15 (ADAM metallopeptidase with thrombospondin type 1 motif 15)
- Ep400 (E1A binding protein p400)
- Ptprn (protein tyrosine phosphatase receptor type N)
- Gng3 (guanine nucleotide binding protein (G protein), gamma 3)
- Shkbp1 (Sh3kbp1 binding protein 1)
- Orai3 (ORAI calcium release-activated calcium modulator 3)
- Rhebl1 (Ras homolog enriched in brain like 1)
- Trim56 (tripartite motif-containing 56)
- Dppa3 (developmental pluripotency-associated 3)
- Otx2 (orthodenticle homeobox 2)
- Klhl21 (kelch-like 21)
- Zswim4 (zinc finger SWIM-type containing 4)
- Mettl9 (methyltransferase like 9)
- Adgra3 (adhesion G protein-coupled receptor A3)
- Gtf3a (general transcription factor III A)
- Phip (pleckstrin homology domain interacting protein)
- Lockd (lncRNA downstream of Cdkn1b)
- Adar (adenosine deaminase, RNA-specific)
- Rhobtb3 (Rho-related BTB domain containing 3)
- Spryd7 (SPRY domain containing 7)
- Kras (Kras proto-oncogene, GTPase)
- Diaph2 (diaphanous related formin 2)
- Ppp2r3c (protein phosphatase 2, regulatory subunit B'', gamma)
- Ppargc1b (peroxisome proliferative activated receptor, gamma, coactivator 1 beta)
- Prrg4 (proline rich Gla (G-carboxyglutamic acid) 4 (transmembrane))
- Malt1 (MALT1 paracaspase)
- Aff3 (AF4/FMR2 family, member 3)
- Mapk11 (mitogen-activated protein kinase 11)
- Rps6ka2 (ribosomal protein S6 kinase A2)
- Appl1 (adaptor protein, phosphotyrosine interaction, PH domain and leucine zipper containing 1)
- Igf2bp3 (insulin-like growth factor 2 mRNA binding protein 3)
- Ramp2 (receptor (calcitonin) activity modifying protein 2)
- Psmb10 (proteasome (prosome, macropain) subunit, beta type 10)
- Emb (embigin)
- Fnd3c2 (fibronectin type III domain containing 3C2)
- Bcl6b (B cell CLL/lymphoma 6, member B)
- Mllt10 (myeloid/lymphoid or mixed-lineage leukemia; translocated to, 10)
- Vangl2 (VANGL planar cell polarity 2)
- Med15 (mediator complex subunit 15)
- Palm (paralemmin)
- Lrrc8a (leucine rich repeat containing 8A VRAC subunit A)
- Armcx1 (armadillo repeat containing, X-linked 1)
- Ly6e (lymphocyte antigen 6 family member E)
- Ncapd2 (non-SMC condensin I complex, subunit D2)
- Zfp322a (zinc finger protein 322A)
- Satb1 (special AT-rich sequence binding protein 1)
- Slc35f2 (solute carrier family 35, member F2)
- Mapk3 (mitogen-activated protein kinase 3)
- Lzts2 (leucine zipper, putative tumor suppressor 2)
- 1700025G04Rik (RIKEN cDNA 1700025G04 gene)
- Pik3ip1 (phosphoinositide-3-kinase interacting protein 1)
- Fndc3c1 (fibronectin type III domain containing 3C1)
- Dock11 (dedicator of cytokinesis 11)
- Tcea3 (transcription elongation factor A (SII), 3)
- Slc1a3 (solute carrier family 1 (glial high affinity glutamate transporter), member 3)
- Lgi2 (leucine-rich repeat LGI family, member 2)
- B3gnt5 (UDP-GlcNAc:betaGal beta-1,3-N-acetylglucosaminyltransferase 5)
- Rbp1 (retinol binding protein 1, cellular)
- Hmg20b (high mobility group 20B)
- Mid1ip1 (Mid1 interacting protein 1 (gastrulation specific G12-like (zebrafish)))
- Tox3 (TOX high mobility group box family member 3)
- Fign (fidgetin)
- Hdgf (heparin binding growth factor)
- Abcc1 (ATP-binding cassette, sub-family C member 1)
- Cntrl (centriolin)
- Cpeb1 (cytoplasmic polyadenylation element binding protein 1)
- Mapk8ip2 (mitogen-activated protein kinase 8 interacting protein 2)
- Usp31 (ubiquitin specific peptidase 31)
- AU020206 (expressed sequence AU020206)
